Set: CPC006 NCIH508 6H-BRD-K05649647-20.0
Species: Homo sapiens
Database: Enrichr library LINCS L1000 Chem Pert
Set type: genes differentially expressed after treatment with a drug or compound
Resource: https://clue.io/

Up-regulated or higher (92):
ACSF2 ADCK2 ADCYAP1R1 ADH5 APBB2 APOA1 ARHGAP28 ARMCX6 ASAP2 ATP6V0A1 BBS4 BMP15 C1orf56 C1QA C5 CACNA1I CADM4 CCND1 CCND2 CCR1 CD84 CEP104 CLEC16A CLN8 CLTB
CLU COCH COL4A3 CPNE6 CWC25 DR1 EPB41L1 EPS8L1 FGA GPR85 GRK6 HIPK3 HSPA1L HTATSF1 HTR3A IER3IP1 IFNGR1 IL17RB IL22RA1 INPP5B ITGA2B KDM4A KERA KLHL35 KNL1
L1CAM MDN1 MMP1 MUC3A NEU2 NOS2 NPDC1 NPY4R NR4A2 NRIP1 PATJ PLCE1 PMPCB POLR1HASP POLR3F PPFIBP2 PPIA PRPF18 PTMA PTPN1 RABGAP1 RNASEH2A RTN3 SLC38A6 SRC
STUM TAF7L TCF12 TERF1 TMEM144 TOX TPI1 ZNF821 ZNF83 ZNF839 ZNF862 ZNF93 ZNHIT1 ZNRF4 ZPBP ZRSR2 ZZEF1

Down-regulated or lower (108):
ABCF3, ABHD2, ABR, ACAD8, ADAM17, ADM, ADRB2, ADRB3, AKT2, ALG8, ALOX5AP, AOX1, AP3S2, APOOL, AQP1, ARF4, ART1, ASIC2, ASMTL-AS1, ASPM, ATG9A, ATXN7L1, B4GALT1, BACE2, BCLAF1,
BHLHE40, BIN1, BMP7, C6orf47, CACNB1, CADM4, CALCOCO1, CALCRL, CASP3, CCDC106, CCDC25, CCDC81, CCHCR1, CCL18, CCL5, CD163, CDK2, CERS4, CFAP298, CHRNG, CLCN7, COL4A1, COPS8, CREB3L1, CREBBP,
CRLF2, DBP, DDO, DUSP4, DYNLL1, EHMT1, EIF1, EPHB3, EVL, EXTL1, FAM13A, FAM184A, FGFR2, FOS, GAPDH, GATA3, GSTZ1, HADHB, HDC, HGFAC, HLF, HLTF, HMBS, HMGCR, HNF4A,
HS2ST1, IFNA2, IKBKE, INPP1, ITSN1, LAMA3, LSR, MAPKBP1, MNAT1, MYDGF, NFE2L2, NPBWR2, NPC1, NPRL2, NTRK2, OXA1L, PIN1, PLA2G4A, PMP22, RASGRF1, RBM6, RNH1, RSRP1, SLC25A16, SOX11,
TIMM17B, TOMM70, TP53, TPD52L2, UBE2L6, USP1, XPNPEP2, ZNF586
